Gene set: Bimiralisib_LS 180
Species: Homo sapiens
Database: Harmonizome dataset Tahoe Therapeutics Tahoe 100M Perturbation Atlas
Description: Bimiralisib perturbation in LS 180 cell line (Tahoe Therapeutics)
Set type: drug perturbation
Association: gene-drug perturbation associations by differential expression of gene following drug perturbation
Measurement: gene expression by RNA-seq

Increased expression (100):
- SLC12A2 (solute carrier family 12 member 2)
- ALCAM (activated leukocyte cell adhesion molecule)
- NALF1 (NALCN channel auxiliary factor 1)
- ATP1B1 (ATPase Na+/K+ transporting subunit beta 1)
- ZBTB20 (zinc finger and BTB domain containing 20)
- FOXP1 (forkhead box P1)
- HSP90AA1 (heat shock protein 90 alpha family class A member 1)
- NPSR1 (neuropeptide S receptor 1)
- TPT1 (tumor protein, translationally-controlled 1)
- CD55 (CD55 molecule (Cromer blood group))
- MYO1E (myosin IE)
- DSPP (dentin sialophosphoprotein)
- PTPRR (protein tyrosine phosphatase receptor type R)
- SYNE2 (spectrin repeat containing nuclear envelope protein 2)
- MUC13 (mucin 13, cell surface associated)
- EXT1 (exostosin glycosyltransferase 1)
- ETS2 (ETS proto-oncogene 2, transcription factor)
- LGR4 (leucine rich repeat containing G protein-coupled receptor 4)
- PARD3B (par-3 family cell polarity regulator beta)
- PDE4D (phosphodiesterase 4D)
- CCSER1 (coiled-coil serine rich protein 1)
- MECOM (MDS1 and EVI1 complex locus)
- SOX4 (SRY-box transcription factor 4)
- NFAT5 (nuclear factor of activated T cells 5)
- PTPRK (protein tyrosine phosphatase receptor type K)
- NEBL (nebulette)
- PLCB1 (phospholipase C beta 1)
- LOC102724023 (glutamine amidotransferase class 1 domain containing 3B)
- POF1B (POF1B actin binding protein)
- ZFP36L2 (ZFP36 like 2 zinc finger CCCH-type)
- ARID5B (AT-rich interaction domain 5B)
- FHIT (fragile histidine triad diadenosine triphosphatase)
- IMMP2L (inner mitochondrial membrane peptidase subunit 2)
- RAD51B (RAD51 paralog B)
- ATP8A1 (ATPase phospholipid transporting 8A1)
- N4BP2L2 (NEDD4 binding protein 2 like 2)
- NEDD4L (NEDD4 like E3 ubiquitin protein ligase)
- PCDH9 (protocadherin 9)
- NAALADL2 (N-acetylated alpha-linked acidic dipeptidase like 2)
- CACNB2 (calcium voltage-gated channel auxiliary subunit beta 2)
- ITPR2 (inositol 1,4,5-trisphosphate receptor type 2)
- ARHGAP42 (Rho GTPase activating protein 42)
- RPS12 (ribosomal protein S12)
- GULP1 (GULP PTB domain containing engulfment adaptor 1)
- BBS9 (Bardet-Biedl syndrome 9)
- FOXP2 (forkhead box P2)
- PTPRB (protein tyrosine phosphatase receptor type B)
- LURAP1L (leucine rich adaptor protein 1 like)
- SVIL (supervillin)
- CRIM1 (cysteine rich transmembrane BMP regulator 1)
- NRXN3 (neurexin 3)
- CFTR (CF transmembrane conductance regulator)
- RPS6KA5 (ribosomal protein S6 kinase A5)
- BCAS3 (BCAS3 microtubule associated cell migration factor)
- IRF2BP2 (interferon regulatory factor 2 binding protein 2)
- MYH14 (myosin heavy chain 14)
- EXOC4 (exocyst complex component 4)
- ARID1B (AT-rich interaction domain 1B)
- ATXN1 (ataxin 1)
- LGR5 (leucine rich repeat containing G protein-coupled receptor 5)
- IFIT2 (interferon induced protein with tetratricopeptide repeats 2)
- RPS8 (ribosomal protein S8)
- TGFBR3 (transforming growth factor beta receptor 3)
- AFF1 (ALF transcription elongation factor 1)
- ACTG1 (actin gamma 1)
- DST (dystonin)
- RABGAP1L (RAB GTPase activating protein 1 like)
- PALLD (palladin, cytoskeletal associated protein)
- MACROD2 (mono-ADP ribosylhydrolase 2)
- TRPS1 (transcriptional repressor GATA binding 1)
- PIP5K1B (phosphatidylinositol-4-phosphate 5-kinase type 1 beta)
- CUX1 (cut like homeobox 1)
- MAML3 (mastermind like transcriptional coactivator 3)
- JUN (Jun proto-oncogene, AP-1 transcription factor subunit)
- B2M (beta-2-microglobulin)
- IGF1R (insulin like growth factor 1 receptor)
- STXBP5 (syntaxin binding protein 5)
- PRSS23 (serine protease 23)
- AEBP2 (AE binding protein 2)
- DIAPH2 (diaphanous related formin 2)
- TMC5 (transmembrane channel like 5)
- TPM1 (tropomyosin 1)
- PTPN13 (protein tyrosine phosphatase non-receptor type 13)
- PDLIM5 (PDZ and LIM domain 5)
- FBXL17 (F-box and leucine rich repeat protein 17)
- SUPT3H (SPT3 homolog, SAGA and STAGA complex component)
- PHF3 (PHD finger protein 3)
- NCOA7 (nuclear receptor coactivator 7)
- DSG2 (desmoglein 2)
- WWOX (WW domain containing oxidoreductase)
- SORL1 (sortilin related receptor 1)
- EGFR (epidermal growth factor receptor)
- LGALS3 (galectin 3)
- PATJ (PATJ crumbs cell polarity complex component)
- B4GALNT3 (beta-1,4-N-acetyl-galactosaminyltransferase 3)
- CEACAM5 (CEA cell adhesion molecule 5)
- KIZ (kizuna centrosomal protein)
- NABP1 (nucleic acid binding protein 1)
- KLF6 (KLF transcription factor 6)
- VPS13B (vacuolar protein sorting 13 homolog B)

Decreased expression (100):
HSPA5, GAPDH, HSP90B1, SLC7A11, CEMIP, TNS4, MUC6, GOLGA4, ANXA2, NDRG1, FLNB, FAT1, RNF43, GMDS, RBPJ, MDM2, LDHA, ZFAND3, TNFRSF10B, RNF145, GPHN, TMSB10, PKM, NCOR1, LOC112694756,
FAM13A, ESYT2, ITGA6, BIRC6, WDR45B, MED13L, UBA6, PHLDA1, IARS1, SCD, MON2, RBM39, FBXW7, GARS1, EEF2, SEC31A, ASPH, PABPC1, S100P, GDF15, LRCH1, ANKRD11, OGA, KIF5B, KDM3A,
COG5, GFPT1, SETD5, HSPD1, ERO1A, MBNL2, MUC5AC, GSK3B, MGAT5, EIF1, EREG, DSCAM, P4HB, TAF1D, KDM7A, AP3B1, PRAG1, P4HA1, SREBF2, RAB6A, RAB1A, PNISR, RAB3GAP1, HDLBP, ITGB4,
RREB1, PIK3C2A, AREG, ACTN4, ITGB1, ANKRD17, PTMA, HSD17B12, TXNRD1, ARHGAP5, SPRED2, TBC1D22A, H1-0, MLEC, NFIA, PUM2, ONECUT3, PPP2R2A, POLR2A, TFG, DERA, PSME4, KRT8, PPP2R5C, GPRC5A
